Organism: Homo sapiens
Source: Enrichr library RNAseq Automatic GEO Signatures Human
Set type: genes differentially expressed between conditions of a GEO RNA-seq study

Up-regulated or higher (250):
ABCA7, ABHD2, ABTB2, ABTB3, ACSL3, ADGRL1, ADISSP, AGFG2, AKAP13, ALDH6A1, ALDOC, ANGPTL4, ANXA1, AP000769.1, AP1B1, AP2A1, AP2S1, AP3S1, APLP1, AREG, ASMTL, ATG2A, ATP1A3, ATP2B4, ATP5F1B,
ATP6AP2, ATP6V0A1, ATP6V0D1, ATP6V1A, ATP6V1D, AVPI1, BCAM, BCL6, BICDL1, BIRC3, BSG, C1QL1, CALCOCO1, CALCOCO2, CAPN5, CAVIN1, CBLB, CCNYL1, CD59, CDC37, CDKN1A, CEBPB, CEMIP2, CETN2, CGN,
CHKA, CHPF, CITED2, CKB, CLEC16A, CLU, CMB9-22P13.1, COTL1, CPEB4, CPM, CYB5R1, CYFIP2, DAAM1, DAD1, DAPK3, DCBLD2, DDIT4, DHRS2, DKK1, DNAAF3, DNAJB1, DNAJC1, DOCK4, DPM1, DUSP1,
DUSP5, EBNA1BP2, EEF2, EEIG1, EHBP1L1, EHD1, EHD4, EID3, EMD, ERRFI1, FADS3, FAM220A, FGD6, FKBP5, FOSL2, FSCN1, GDF11, GDI1, GFPT2, GMCL1, GNAI2, GNS, GPRC5A, GPX4, GRB2,
GRN, GSN, H1-0, H1-2, H2AJ, H3-3B, HABP4, HADHB, HDAC5, HIP1R, HK1, ID1, IFI30, IFIT1, INSIG1, JAK1, JPT1, KATNB1, KCTD9, KDM1B, KIF3B, KLF6, LIMA1, LIPA, LPCAT3,
LRP1, LTA4H, LUZP1, MAP1LC3B, MAP2K1, MAPK8IP1, MAPRE3, MFGE8, MGAT1, MICU1, MKNK2, MLF1, MLF2, MMP15, MT1X, MT2A, MXI1, MYO1E, NATD1, NCOA3, NEDD4L, NEU1, NHERF1, NLGN2, NOMO1,
NPC1, NPTN, NR4A1, OAZ2, ODC1, PADI2, PBXIP1, PC, PCMT1, PDK4, PEDS1, PEG10, PER1, PI4K2A, PITRM1, PKP2, PLEKHB2, PLIN2, PLPPR2, PNPLA2, POR, PPTC7, PREX1, PRKACA, PSAP,
PTEN, PTGES, PTPN1, PXN, RAB11FIP1, RALBP1, RALGAPA2, RARA, REEP6, RHOB, RILPL2, RIOK3, RMND5A, RNF167, RP11-10O17.1, RRAS, RTN2, S100P, SAMD4B, SAMHD1, SARAF, SAT1, SBF1, SCNN1A, SCPEP1,
SERPINB9, SERPINE1, SEZ6L2, SHC1, SKAP2, SLC16A3, SLC25A39, SLC25A44, SLC2A3, SLC38A12, SLC4A8, SNN, SPAG9, SPTAN1, SREBF1, STAT3, STOM, STUB1, STXBP1, SYT1, SYT11, TANC2, TAOK3, TBC1D8, TES,
TFPI2, TGM2, TIMP2, TIPARP, TNFSF9, TOM1L2, TPPP, TSC22D3, TSPYL2, TUBA1A, TUFT1, UBE2H, UBE2S, UGCG, USB1, USP9X, VAT1, VCL, VSIR, VTA1, ZER1, ZFP36, ZMIZ2, ZMYND8, ZNF385A

Down-regulated or lower (250):
CERS2, NSMAF, KCTD15, CPLX2, KPNB1, ZC3H7B, TM4SF18, CA12, AC013461.1, STAT6, DENND11, RAB27B, MISP, MTCL1, HFE, ABCC2, KEAP1, PRNP, CAPN1, SIRPA, CYP4F3, ZWINT, NSD1, IL1R1, TIMELESS,
HMGB1, PTGS2, KRT81, MANSC1, TFDP1, DNAJC22, UBE2C, B4GALT4, FANCD2, CACNA2D1, UTP20, DUSP4, IGF2BP1, CD99L2, ARSL, FRAS1, TMEM156, GPD2, HSPA8, INAVA, HIPK2, AKR1C1, SAMD11, ILF3, ANXA3,
CMTM4, EPDR1, ADCY1, GALNT7, ATN1, POGLUT3, HCFC1, INHBB, SMAD6, TNRC18, AKR1B10, LRP8, MUC16, RBM3, CNTNAP3, RCN1, ANXA4, NUCLEOLIN, MMP24, AKR1C3, AP1M2, CRTAP, LRP10, CTSS, ALDH1A1,
DDX17, TM9SF4, SETD7, MYO19, MCM7, FGB, SORBS3, TM4SF1, ACAT2, COL5A2, TOP2A, LIF, ZBED1, FAM20C, PARP14, ARSD, PTBP1, FBXO17, CEACAM6, NT5E, HNRNPA2B1, SDC1, CTDSPL, TJP2, MYOF,
FANCI, MYO5C, ABCC3, DOCK1, TMBIM4, AP2B1, GTF2I, NUCKS1, ATP9A, PDE3A, TMPO, JADE2, IRAK1, HNRNPH1, RBMX, FGL1, COL7A1, WSB2, DMTN, ABCC4, SRSF7, ME1, PDIA4, KRT4, SLC22A3,
RNASE4, CNTNAP3B, TRIM16, ANP32B, SLC38A1, H2AZ1, ZMYND11, BCAS1, SRSF2, ALDH3A1, MCM4, LRRK2, SLC7A11, NQO1, OAS3, TP53I11, SLC12A2, SRC, TRIM16L, GRAMD1B, SH2D4A, DAPK1, DOCK10, NFKB1, RBM39,
SLC7A5, TXNDC15, OSGIN1, NRP1, SLCO1B3, MUC5B, PDE4B, PKDCC, SERPINH1, UNG, C5, PXDN, NHERF2, PCSK9, TUBB, TNS3, GPX2, SUMO3, CDK2AP1, RCC2, FOXA1, RAI1, RAN, ECPAS, MGAM,
TIMCC, HNF4A, CSGALNACT1, FADS2, CYP24A1, NSD2, HMGN2, CUL1, PON2, PRSS23, INSL4, SCARA3, UPK1B, AGR2, TPM4, INPPL1, ALDH3B1, CDK1, RBPMS, SLC3A2, TMEM97, MLPH, VPS35L, MCM6, TP53,
NUP210, MCM3, SLFN11, ITGB5, UGDH, UBTF, AMIGO2, HLA-DMB, AKR1C2, PTPN9, TUBA1B, HNRNPAB, HAS3, CHD3, CCND1, LRRC41, EPB41L1, SNX5, XBP1, EDN1, CBX5, TXNDC5, THSD7A, EIF4G2, LRRC8D,
DOCK5, AC011043.1, KIFC3, CKAP4, CD44, KYNU, DDX5, GPX8, HMGB3, PDE1C, ZNF532, HGD, AHSA2P, SCRN1, HDGF, MGST1, ZNF618, SPR, MUC5AC, MOV10, RAB15, MALL, GINS3, LRP5, TYMS

Gene list: Effects Belinostat Dexamethasone A549 GSE96649 3
Study: GSE96649
